MAN1B1
Homo sapiens, CM4AI KOLF21J CRISPRi Gene Perturbation Atlas, Harmonizome

Up-regulated genes (234):
ACP4, ACTA1, ADAP1, ADGRF5, ADH6, ADRB2, ALG10B, ANKRD33, ANKRD53, ANXA8, APOBEC4, APOL6, AQP3, ARL5C, ARMC8, ASCL2, ATIC, ATP13A5, ATP2B3, AURKA, B9D2, BUB1B-PAK6, C15orf62, C16orf90, C1orf216,
C1QTNF6, C4BPA, C5AR2, CA1, CACNG1, CALCB, CAMK2A, CAMKMT, CAMP, CAPN9, CARD9, CDCA8, CDH19, CDH23, CDYL2, CEACAM21, CEP89, CFAP276, CHRNA6, CHRNB3, CHRND, CHUK, CIMIP3, COXFA4L3, CTRL,
CYP2A6, CYP2D6, DBH, DCT, DLK2, DPH6, DUOXA1, DUS2, ELOA2, EMC2, EMC6, ENTHD1, F7, FAM240C, FBXO40, FGF8, FOXD1, FZD1, GATA1, GBP1, GGN, GNLY, GPR142, GPR26, GPR83,
GPR85, GYPB, H2AC1, H2BW2, HAL, HAMP, HAS1, HEATR9, HEPHL1, HPX, HRH1, HTR6, IFNE, IL21R, IL9R, IPO11, IQCK, ITGAM, ITGB7, ITPR3, IZUMO3, KASH5, KCNF1, KCNS1, KCNS2,
KLF4, KLK2, KSR2, LCP2, LEP, LILRB3, LOC122526780, LPO, LRRC38, LRRC46, LRRC49, LY96, MAD1L1, MAG, MAGI2, MAGIX, MAP3K19, MB, MDM2, METTL21C, MIER3, MIP, MYBPC1, MYBPC3, NAT16,
NBAS, NCOA2, NDUFV1, NHLRC1, NOMO2, NPAP1, NPBWR2, NPIPA9, NPIPB9, NPPA, NRROS, OASL, OR2A1, OR2A25, OR2J3, OR4D1, OR52I2, OR52N2, OR7C1, OR9H1, ORAI2, OVOL1, P2RX3, PARP10, PARP3,
PCDHA6, PCDHB9, PDK4, PGM5, PLA1A, PLA2G2C, PLAAT4, PNLIPRP2, PNOC, PON1, POTEJ, PPP1R3C, PRB2, PRSS54, PRSS56, PSTPIP1, PTCRA, PTGER1, PYCR2, QNG1, RAB25, RAB3B, RAB42, RAPSN, RECQL4,
RGL4, RHOXF2B, RWDD2A, SAMD11, SAMD9, SCLT1, SERF1B, SERP2, SERPINA12, SLC12A1, SLC22A1, SLC22A14, SLC28A1, SLC35G5, SLC38A3, SLFN12L, SMCO3, SMIM43, SOHLH1, SPAG6, SPATA46, SPIN2A, SPMIP1, ST6GALNAC2, STARD6,
SYAP1, SYTL4, SYTL5, TAF2, TAS1R1, TBC1D10C, TBCB, TBX5, TCAF2, TEKTL1, TGM7, THRAP3, TLR7, TMEM100, TMEM132C, TMEM132D, TMEM272, TMX3, TRIM7, TRPC7, TTLL1, U2SURP, UBA1, VN1R1, VSIG8,
WFDC6, XCR1, XPNPEP2, ZAR1L, ZNF285, ZNF394, ZNF722, ZNF75D, ZNF831
